Genes Up-Regulated In Mouse Microglia During Aging PMID26001565
Mus musculus, Enrichr library HDSigDB Mouse 2021

Study: PMID:26001565
Set type: gene signatures collected for Huntington's disease research
Resource: https://www.hdinhd.org/

Genes (214):
Kcnj12, Ttyh2, Clic4, Colgalt1, Srebf2, Ifit3, Rps3, Cd69, Gm2a, Fth1, Stat1, Itgax, Cox6c, Epsti1, S100a8, Pdgfc, Hsd17b7, Ifi30, Il1b, Rpl28, Mmd, Rps11, Lox, Adar, Bcl6,
Myo9b, Lgals3, Cybb, Bcl2l2, Tank, Rpl36a, Clec7a, Aplp2, Psmb9, B2m, Cpeb1, Spp1, Atf3, Rps24, Pik3cb, Usp18, Parp12, Ctse, Tbc1d8, Anxa4, Trim59, Cd63, Slc39a4, Bnc2, Cxcl10,
Pdgfa, Selenow, S100a9, Npm1, Tnfsf13b, Rpl34, Slc2a1, Il2rg, Srxn1, Egr1, Gpr84, Ifit1bl1, Slamf9, Cd9, Cd93, Tial1, Cst7, Csf1, Fxyd5, Rps8, Ier3, Idi1-ps1, Tpm4, Ch25h, Jag1,
Uhrf1, Cxcl16, Hectd2, St8sia6, Acot7, Plp2, Epb41l3, Gpc1, Pi4k2b, Tpd52, Ltf, Haao, Cirbp, Lgals1, Plek, Anxa5, Rps15, Ifitm2, Ncapg2, Stat2, Arsg, Capg, Dhx58, Parp14, C4b,
Slamf8, Trak2, Rab3d, Slc2a6, Echs1, Vat1, Egr2, Marcksl1, Ell2, Rsad2, Cxcr4, Mif, Sdc3, Ccl3, Cd74, Lmnb1, Trpv4, Gpnmb, Cd44, Cdkn2a, Sh3pxd2b, Rab21, Rpl39, Il1r1, Chst2,
Cxcl14, Tmem154, Fbxo39, Gpr65, Srgn, Rell1, Lat2, Tlr2, Rap2b, Apoe, Ldlrad3, C3, St14, Slc39a12, Rps9, Insig1, Ifit2, Chst1, Pabpc1, Sh3bp2, Cd83, Ghr, Bbs12, Alcam, Mmp12,
Lgals3bp, Gnptab, Cyfip2, Impact, Cox6a2, Trappc2l, Clec1a, Rpl3, Mrc1, Gusb, Irf9, Herc3, Igf1, Pde2a, Xdh, Ly9, Ccl4, Cd274, Cxcl13, Tgfbi, Ube2e2, Rpl22l1, Axl, Serpine1, Sh3bgrl,
Id2, Plaur, Nup210, Anxa3, Gcnt2, Gltp, Dusp1, Eif3f, Trim25, Rassf3, Rab7b, Slc2a3, Cd22, Shtn1, Egln3, Optn, Aoah, Daam1, Cdc42ep3, Cd48, Hmgn3, Iqgap1, Rpl9, Rai14, Bri3,
Naalad2, Cd52, Igf2r, Rpl38, Flt1, Prdx5, Cstb, Cd36, Smpdl3a, Anxa2, Capn1, Vcam1, Mdfic, Fgl2
